Silenced gene: SLC12A2
Species: Homo sapiens
Database: CM4AI KOLF21J CRISPRi Gene Perturbation Atlas, Harmonizome

Up-regulated genes (258):
C22orf31, FOXR1, MS4A5, C19orf38, PARVG, PUS10, RRP36, EMP1, MAPK11, CEP120, TRAF7, MAP3K19, ATP12A, CLEC4D, GPR75, CRIP1, BSX, ZNF789, C1QL4, ACTG2, ATRN, SIDT1, CFAP144, XKR9, SIPA1,
TMEM139, LILRB3, CX3CL1, REN, ETV4, CFAP141, HES2, MRPL53, ACP4, SLC25A45, C9orf152, CXCR4, PADI6, H2AC1, HLA-DPA1, SH3BP4, ZNF541, PSAP, FBP2, APOC2, NTRK1, ALX1, OR2T8, SLC6A17, ZNF140,
HEY2, CMTM4, SPINK14, ADAP1, C3, PECR, CBX4, RASSF7, TERB1, HHLA2, IGFBP5, CEL, CATSPERQ, FAM240B, CD58, DGCR6, ZRANB1, TMEM86B, ZNF750, ADGRD1, GOLGA7B, XPNPEP2, SYT15B, LYG1, SLC26A9,
H2BC17, DIRAS2, MEOX1, GXYLT2, TCEA3, CPLX4, UNC45B, GNRH2, CDH10, BAZ1B, S100B, KLRB1, PCDHB4, SPX, MUSTN1, TXNDC12, SLC8B1, MSH3, NME5, TAS1R1, MYBPC1, E2F6, AGR2, LCT, PRDM4,
NAT2, IFIT1, VWA3B, WFDC8, OR2B6, P2RY2, WT1, SPMIP7, POTEF, RTL9, AKR1C2, ATP5MGL, PAG1, TBC1D3B, LCN2, FLT3LG, CEACAM19, ZNF780A, C19orf67, ACD, ST6GALNAC2, PLAC8, SMC1B, OR13A1, LTV1,
TRIM34, PDE10A, LMOD1, ERGIC2, ARAP3, SPATA45, JAML, PRB2, NUTM2G, MT1M, AIFM3, TMEM235, KDM2B, COLEC12, CGREF1, ACSBG2, LGALS2, TFEC, KCNRG, GLDN, SHISAL2B, PLA2G5, NR4A3, ADH6, TRPT1,
ARHGAP17, FRK, CCDC174, RIF1, CFAP157, EFNA1, LPIN3, CEACAM20, VWF, PREP, GLRA3, KLF1, SLC38A2, C3AR1, SHISA7, IGF2BP3, SMARCD1, TSGA13, CD248, PLEK2, TRIM69, PDPK1, CREG2, HDAC10, CRYBA1,
SLC4A9, EDDM3A, IFFO2, DDTL, MYH13, WFDC3, ECM2, TMEM196, KMO, RASGRF1, DNTT, CLNK, PCDHGA2, NALCN, SGK2, B3GNT8, F13A1, PHACTR3, NLRP10, C11orf91, C11orf87, ITGA10, RAC1, PLA2G2A, SDR42E2,
PDPR, CDKN3, RFPL2, KNDC1, FOSB, PTPRB, PHYHIPL, PTGDR2, INHBC, LAMA3, CRHR1, SLC22A25, MLH3, ARHGAP44, DENND6B, ZC2HC1B, VWA7, SPDYE8, SPINK13, CD3G, SULT2B1, HRH4, ENO3, NPIPA7, FAM9B,
FOLR2, ATP2B3, CD53, GNG13, DMRT2, AARS1, CLUL1, KLK14, TLR6, UTS2R, TPM3, NIF3L1, SLC67A1, CYGB, BAG3, SBK2, ZBTB16, S1PR5, ARHGEF10, FDXACB1, TP63, FGL2, GRIN3A, XCR1, TMEM278,
LRIT3, SLC25A41, BMX, ACAN, CFAP45, CA1, HRG, MEGF10-DT
